Organism: Homo sapiens
Source: Harmonizome dataset LINCS L1000 CMAP CRISPR Knockout Consensus Signatures
Set type: gene perturbation
Association: gene-gene associations by differential expression of gene A following perturbation of gene B
Measurement: gene expression by L1000 assay

Increased expression (250):
LTF, SERPINA1, TACSTD2, CHI3L2, CA2, MMP9, SIRT3, CHI3L1, PXDN, AGT, RELB, PLBD1, DNAJA3, NFKBIE, TMEM45A, BEX1, MMP7, CHP1, XPO7, HOPX, CXCL9, ABHD6, IL32, S100A2, TMEM176B,
RTN1, CHKB, TMEM158, ARHGDIB, CD9, FABP7, TARP, VEGFA, NPY, SOD2, TMEM165, S100A8, SELENOP, WASHC4, KRT17, F13A1, ALDH2, PSD3, CX3CR1, MELK, CAMK2N1, NAMPT, CD14, GAL, SNAP25,
VCAM1, GJA1, MYBPC1, ARPP19, RAPSN, STEAP3, RAD23B, GABBR1, A2M, TMSB15A, CLU, CD8A, TMT1A, FASN, TLCD3A, GZMK, BGN, CCL4, HP, PLTP, SPTSSA, FADS1, G0S2, CXCL13, VDAC1,
CNN3, ALOX5, FCER1G, MAN2A1, BCL6, PRF1, C1R, ADGRG2, TSPAN5, C1RL, KRAS, CSRP3, NDFIP1, WASF1, LYZ, CTSB, PRDX2, SELENOW, TMEM176A, CP, CD81, MT3, TXNDC9, C1S, MEX3D,
CLEC7A, HS2ST1, C1QB, PGD, FPR1, ID1, IL2RB, KIF20A, KRT1, CDC20, KLF10, RIC8A, THY1, SLC16A1, GPSM2, PEA15, AIF1, HSD11B1, PTGER3, GGH, CDO1, HMGCS1, C1QA, CSTA, SCRG1,
CNTN1, TGM2, ASPN, NUDT11, SLA, CAPG, RHOB, ABAT, PRUNE2, NFIC, LAPTM5, DCHS1, GNG10, PNMA2, FGL2, RUFY3, CDH3, MOXD1, MSMO1, AMD1, SLC1A3, GRIA2, MB, PGBD5, IFI30,
SERPINI1, SIAH2, SPARCL1, SLC2A5, BCHE, SERPINF1, S100A9, GCLC, LST1, CYBB, GBP1, SLC35G2, NPY1R, OGFOD3, YWHAH, NT5DC2, SLC4A4, RPRD1A, CDC7, C1orf54, LRRC40, CHMP6, SLC4A1, RNF130, RFC5,
PLAUR, SYNGR2, GUCY1A1, NRGN, TYROBP, FGFR3, SPON2, RAB13, RXRA, ADGRG1, SORD, SELENBP1, GFAP, PCP4, NKG7, SUB1, MICAL2, PIM1, TNFAIP6, CYRIA, GSPT2, TAGLN2, SEC14L2, ACO1, RETREG1,
GZMH, APMAP, ARG2, BEX3, CLEC4A, PTPRE, ORM1, CRY1, ELOVL5, ADORA2B, KRT5, MFAP2, FCN1, TSPYL5, EGR2, FBXO3, GNLY, WSB2, GRB14, MAPK1, ZNF226, YIF1A, CHST2, SERPINB9, P4HB,
DCLK1, RNF167, EIF4E, TLR2, IPO5, CXCL10, CLCN3, FBN2, TGFBI, PNKP, AMACR, MLF2, CDKN2C, MCM6, ITGB2, TUBB2A, FAM234B, SYT11, MS4A6A, IFRD2, PLAAT4, MSMB, COL3A1, CST3, ITGAE

Decreased expression (247):
IFIT1, MX1, JCHAIN, FABP4, BST2, CEACAM5, MX2, PDGFRA, ISG15, GATA6, AKAP12, E2F2, CEACAM6, PAPSS2, CLIC5, IFI6, IFI44L, MLPH, SP100, GUSBP3, HERC5, IFI27, IFIT3, MYH11, SCGB1D2,
GNG11, FOSB, SUPV3L1, RAB11FIP1, CFD, CEACAM1, BHLHE41, SEMA3C, OAS2, SCGB2A1, SLAMF1, GOLGA8A, XIC, AMDHD2, TFF1, AREG, HSPB1, MAGEA3, FXR1, NFATC3, LGALS13, QPRT, KLK11, HSPA1A, SRPX,
PODXL, MVP, H2BC5, TFF3, CAPN3, KLF4, AFF1, RRAGD, SLC16A6, CREB3L2, ADI1, AMIGO2, PDCD4, SMARCA2, STX3, MAGEA12, PEG10, TOX3, ATP10B, TM4SF1, THBS1, RB1, CASP10, ESRP1, PIP5K1B,
MAB21L2, H1-2, RSAD2, MUC4, HOXB6, ACTA2, ADAM10, HERC6, TNFRSF17, IFI44, TCN1, NQO1, ARL4A, SST, MAL, WT1, MCAM, GCNT3, TENT5A, AKR1B1, TSPAN3, APOD, NUPR1, INPP4B, MID1,
SAMD9, DOCK9, DSP, MYB, ARHGAP17, STK10, MUC2, FOLR1, AKR1C3, ATF3, EEF1D, SRGN, GREM1, ATIC, MEF2C, ATP8B1, PPFIBP1, XK, CCN2, CXCL12, UQCRB, AP1S2, CALD1, GPM6A, MAP7,
SP110, TAC1, MATN2, C21orf91, MUC16, CAB39, AGR2, TPD52, PLAT, ERAP2, TPM2, TFAP2C, NT5E, TMC5, DDX42, IGFBP2, CD48, MEIS1, ZNF589, GSDMB, TMPRSS4, MBD1, SLC12A2, AOPEP, FTH1,
CDH17, ERMP1, HOXC10, TSPAN4, ST6GALNAC2, OAS1, RIGI, HSPA2, SLIT1, PIR, CEACAM7, LMCD1, UBE2L6, ZDHHC11, SETX, ADIPOQ, PABPC3, SERTAD2, S100P, ESR1, ASRGL1, LAMP3, PKP4, SCGB2A2, MAGEA1,
ITIH5, ZNF721, PNMA1, CCNG1, FLNA, MISP, KDM5A, MAF, ACKR3, HOXC6, ERBB4, CXCL1, SGCE, OAS3, RPS27L, HOXD1, PDZRN3, INTS8, CXCL8, TFRC, ITPRID2, MAP1LC3B, PCK1, TRPA1, TDRD7,
IARS2, EDN1, CD55, AHNAK, HK2, UGCG, CARMIL1, ADAMTS1, HOXB7, GRK5, POU2AF1, PTGER4, NOTCH2NLA, WFDC1, PALLD, PABPC4, MXI1, HEY1, CLDN8, RTN3, NFU1, SEC31A, AFTPH, VAV3, CNN1,
EIF2S3, GOLGA8H, SLC39A4, RPL36, IGF2BP2, EGR1, RAPGEF3, CMAHP, VIM, CUTA, PDZD2, TRIP12, OGA, SCD5, CUL3, LIF, IER5, TPP2, IFIH1, RAI14, TIPARP, JAG1

Gene list: ANG
angiogenin, ribonuclease, RNase A family, 5. The protein encoded by this gene is an exceedingly potent mediator of new blood vessel formation. It hydrolyzes cellular tRNAs resulting in decreased protein synthesis and is similar to pancreatic ribonuclease. In addition, the mature peptide has antimicrobial activity against some bacteria and fungi, including S. pneumoniae and C. albicans. Alternative splicing results in two transcript variants encoding the same protein. This gene and the gene that encodes ribonuclease, RNase A family, 4 share promoters and 5' exons. Each gene splices to a unique downstream exon that contains its complete coding region. [provided by RefSeq, Aug 2014] (NCBI Entrez Gene Database, 283)
Link: https://ncbi.nlm.nih.gov/gene/283
